Organism: Homo sapiens
Source: Harmonizome dataset Tahoe Therapeutics Tahoe 100M Perturbation Atlas
Set type: drug perturbation
Association: gene-drug perturbation associations by differential expression of gene following drug perturbation
Measurement: gene expression by RNA-seq

Increased expression (100):
SERPINE1, SERPINA1, APOB, MT2A, FBF1, RPS6, ERRFI1, RPL11, GAPDH, APOA2, RPS12, TPT1, ENO1, ELL2, FNDC3B, GPAM, TF, GPC3, RPS8, RPS19, CPE, FTL, AFDN, PRRC2C, RPS27A,
EIF3A, CCL20, RPLP1, RPL37A, MATR3, SDC4, HSP90AB1, RPL26, MAP4K4, RPS13, MRTFA, RPL12, VPS54, RPL5, RBM25, PABPC1, RPS21, RPLP0, ACSL4, KIF5B, PTPRM, WDR45B, RPL23, RPL35A, MAN1A1,
RPL34, NFAT5, RPL9, KTN1, KIF1B, DLC1, RPS25, CFB, RPL31, EPS8, RPS3, TOP1, RPS24, RAB1A, MAP3K2, NIPBL, MLLT10, TIMP1, RPL7A, MACF1, DDIT4, HSPD1, TRIM26, TM4SF1, RPLP2,
RPS23, SOS1, RPS17, ID2, EIF1, MDM2, ZFAND3, RB1CC1, INSIG2, RPS14, MED13L, RPS29, BNIP3, CSDE1, LRRC1, AMBP, RRBP1, RPL19, PTPN12, UBXN4, ARHGAP9, EML4, JMJD1C, KMT2C, HNRNPA1

Decreased expression (100):
- IGF2 (insulin like growth factor 2)
- AKAP12 (A-kinase anchoring protein 12)
- EHBP1 (EH domain binding protein 1)
- GPC6 (glypican 6)
- ASPH (aspartate beta-hydroxylase)
- MAML2 (mastermind like transcriptional coactivator 2)
- ATXN1 (ataxin 1)
- GMDS (GDP-mannose 4,6-dehydratase)
- MAGI2 (membrane associated guanylate kinase, WW and PDZ domain containing 2)
- GBE1 (1,4-alpha-glucan branching enzyme 1)
- RERE (arginine-glutamic acid dipeptide repeats)
- NPAS2 (neuronal PAS domain protein 2)
- ZBTB20 (zinc finger and BTB domain containing 20)
- SAMD4A (sterile alpha motif domain containing 4A)
- RNF213 (ring finger protein 213)
- GK (glycerol kinase)
- STAT1 (signal transducer and activator of transcription 1)
- AGAP1 (ArfGAP with GTPase domain, ankyrin repeat and PH domain 1)
- ATP10A (ATPase phospholipid transporting 10A (putative))
- DTNA (dystrobrevin alpha)
- RIGI (RNA sensor RIG-I)
- DST (dystonin)
- HIVEP2 (HIVEP zinc finger 2)
- LRMDA (leucine rich melanocyte differentiation associated)
- INTS6 (integrator complex subunit 6)
- SOX5 (SRY-box transcription factor 5)
- TRIO (trio Rho guanine nucleotide exchange factor)
- SNTB1 (syntrophin beta 1)
- CP (ceruloplasmin)
- LPP (LIM domain containing preferred translocation partner in lipoma)
- DNAH17 (dynein axonemal heavy chain 17)
- EXT1 (exostosin glycosyltransferase 1)
- CHST15 (carbohydrate sulfotransferase 15)
- FAM135A (family with sequence similarity 135 member A)
- HDAC4 (histone deacetylase 4)
- PTCHD4 (patched domain containing 4)
- SPSB1 (splA/ryanodine receptor domain and SOCS box containing 1)
- TNS1 (tensin 1)
- PDLIM5 (PDZ and LIM domain 5)
- GLS2 (glutaminase 2)
- FARP1 (FERM, ARH/RhoGEF and pleckstrin domain protein 1)
- MALRD1 (MAM and LDL receptor class A domain containing 1)
- ZHX2 (zinc fingers and homeoboxes 2)
- RAD51B (RAD51 paralog B)
- FN1 (fibronectin 1)
- OSBPL10 (oxysterol binding protein like 10)
- HNRNPA2B1 (heterogeneous nuclear ribonucleoprotein A2/B1)
- IMMP2L (inner mitochondrial membrane peptidase subunit 2)
- PRKCA (protein kinase C alpha)
- DCBLD2 (discoidin, CUB and LCCL domain containing 2)
- NDRG1 (N-myc downstream regulated 1)
- PLXDC2 (plexin domain containing 2)
- HPCAL1 (hippocalcin like 1)
- SUPT3H (SPT3 homolog, SAGA and STAGA complex component)
- TNS3 (tensin 3)
- FRMD5 (FERM domain containing 5)
- RUNX1 (RUNX family transcription factor 1)
- NABP1 (nucleic acid binding protein 1)
- FAM107B (family with sequence similarity 107 member B)
- TTC28 (tetratricopeptide repeat domain 28)
- PARP14 (poly(ADP-ribose) polymerase family member 14)
- MX2 (MX dynamin like GTPase 2)
- IGFBP1 (insulin like growth factor binding protein 1)
- KDM4C (lysine demethylase 4C)
- ZSWIM6 (zinc finger SWIM-type containing 6)
- PTPRK (protein tyrosine phosphatase receptor type K)
- NHSL1 (NHS like 1)
- LRBA (LPS responsive beige-like anchor protein)
- GCLC (glutamate-cysteine ligase catalytic subunit)
- LARGE1 (LARGE xylosyl- and glucuronyltransferase 1)
- MSI2 (musashi RNA binding protein 2)
- SP100 (SP100 nuclear body protein)
- VCAN (versican)
- ROBO1 (roundabout guidance receptor 1)
- ROCK2 (Rho associated coiled-coil containing protein kinase 2)
- SIPA1L1 (signal induced proliferation associated 1 like 1)
- EXOC4 (exocyst complex component 4)
- ATF7IP2 (activating transcription factor 7 interacting protein 2)
- FOXO3 (forkhead box O3)
- TBC1D22A (TBC1 domain family member 22A)
- GRB10 (growth factor receptor bound protein 10)
- SCN9A (sodium voltage-gated channel alpha subunit 9)
- ASAP1 (ArfGAP with SH3 domain, ankyrin repeat and PH domain 1)
- OAS3 (2'-5'-oligoadenylate synthetase 3)
- UTRN (utrophin)
- ZNF638 (zinc finger protein 638)
- AGO2 (argonaute RISC catalytic component 2)
- PTPRN2 (protein tyrosine phosphatase receptor type N2)
- CMIP (c-Maf inducing protein)
- CPQ (carboxypeptidase Q)
- EIF2AK2 (eukaryotic translation initiation factor 2 alpha kinase 2)
- STARD13 (StAR related lipid transfer domain containing 13)
- ABTB2 (ankyrin repeat and BTB domain containing 2)
- SLC41A2 (solute carrier family 41 member 2)
- ARHGAP21 (Rho GTPase activating protein 21)
- ASCC3 (activating signal cointegrator 1 complex subunit 3)
- STC2 (stanniocalcin 2)
- SHANK2 (SH3 and multiple ankyrin repeat domains 2)
- MTHFD1L (methylenetetrahydrofolate dehydrogenase (NADP+ dependent) 1 like)
- STK39 (serine/threonine kinase 39)

Gene list: Acetazolamide_HepG2/C3A
Acetazolamide perturbation in HepG2/C3A cell line (Tahoe Therapeutics)
